Set: Liver Phenobarbital Resulting Tumours GSE77729 2
Species: Mus musculus
Database: Enrichr library RNAseq Automatic GEO Signatures Mouse
Study: GSE77729
Set type: genes differentially expressed between conditions of a GEO RNA-seq study

Up-regulated or higher (250):
Gstm1, Ly6a, Plcxd2, Scd2, Stap1, Klf10, Cyp2c66, Sult1e1, Cyp2c55, Fasn, Tppp, Bkgd, Sntb1, Tfrc, Fyb2, Hspa13, Ces1d, Tmprss7, Lratd1, Mctp2, A1cf, Sgpl1, Cd36, Sorbs1, Ptges3-ps,
Slco1b2, Chrna4, Rarres1, Pdk1, Phospho1, Gask1a, Cacul1, Lpgat1, Atl3, Lysmd3, Ces2c, Ern1, Cyp7a1, Raet1e, Ccl9, Gm15459, Stbd1, Cyp2c37, Alg10, Akr1b7, Raet1d, Cyp3a41a, Cyp3a11, Asic5, Rdh11,
Msmo1, Gm4952, Acp3, Tbcel, Dock8, Mlec, Onecut1, Ugt1a9, Degs1l, Cyp2a5, Alas1, Nadk, Irs1, Pank3, Pstpip2, Ugt2b34, Zfp970, Tfcp2l1, Aqp8, Pepd, Cyp2b13, Lss, Krt4, Ugt2b35, Abcc4,
Abcc3, Asah2, G0s2, Xlr3a, Orm3, Eif4e3, Camk1d, Prss8, Osbpl3, Rpl3-ps1, Idi1, Gbe1, Pspc1, Ahr, Pde4b, Ces1e, Nat8f7, Nr1d1, Zfp992, Endod1, Fmn1, Fam107b, Gna14, Fndc5, Pklr,
Pnpla5, Gstm2, Dsg1c, Olfml1, H2-T13, Nebl, Agl, Grm8, Ugt1a1, Fzd10, Gstt3, Pnpla3, Cyp1a2, Ppp1r3b, Ar, Gm4735, Slc22a26, Capza1-ps1, Agtpbp1, Slc17a8, Ranbp2, Xirp1, Hmgcs1, Cyp2b9, Ppara,
Nceh1, Tlcd4, Bhlhe40, Gm14403, Prom1, Col14a1, Rnf125, Slc25a25, Mfsd2a, Cyp4a12a, Sult1c2, Abcc2, Kcnk1, Hif1a, Atr, Ccn4, Akr1d1, Mgll, Cyp2c29, Dntt, Cyp2c50, Cyp2c54, Inhba, Stard4, Lmbrd2,
Ackr3, Scd1, Nrip1, Acer3, Slco1a4, Fam171a1, Psg21, Rapgef4, Lyve1, Aqp4, Gadd45b, Arhgap5, Cyp4a12b, Hamp2, Cib3, Rcan1, Sult1d1, Slc25a30, Zfp609, Gfpt1, Atp2b2, Thrsp, Ces1g, Mia2, Cyp2c39,
Lrtm1, Aldh1a7, Gm16332, Cyp2b10, Mme, Tnfrsf19, Gm5834, Slc10a2, Gpd2, Gpam, Prok1, Acot11, Sema3e, Gpd1l, Tsku, Ighm, Aacs, Crym, Arhgef10, Septin9, Serpinb1a, Clic5, Hsd17b7, Rgs16, Por,
Acaca, Cyp26a1, Glo1-ps, Corin, Gstm3, Cnmd, Zfp871, Ces2a, Hipk2, Cyp2d10, Rpl29, Nrep, Apoa4, Nat8f3, Smpd3, Gsta2, Akr1c14, Folh1, Elovl6, Gemin4, Ces2e, Ugdh, Ugt1a5, Ndrg1, Ncald,
Gsta1, Aldh1a1, Nedd9, Tie1, Gstm4, Pnliprp1, Hmgcr, Gck, Cyfip2, Cyp2d12, Moxd1, Secisbp2l, Fat1, Slc15a5, Ptges, Tmed2b, Slc34a2, Zfp445, Amotl1, Niban2, Sqle, Sucnr1, H4c16, Atp6v0a1, Cyp2c53-ps

Down-regulated or lower (250):
4833420G17Rik, Acaa1a, Acox1, Acp5, Acsf2, Acy1, Adh6-ps1, Agpat2, Ahsg, Alms1-ps2, Ambp, Amdhd1, Ang, Apcs, Apoc2l, Apoe, Apom, Aqp11, As3mt, Ass1, Atg16l2, Atox1, Avpr1a, BC089597, Bcl6,
Bcl7c, C1qa, C1qb, C1qc, C4b, C9, Cbs, Ccl6, Ccnf, Ccs, Cd300ld, Cd5l, Cdhr5, Celsr1, Cep85, Ces3a, Ces3b, Ces4a, Cfhr1, Cfhr2, Cfi, Cfp, Chka, Cib1, Cish,
Clec4f, Clu, Comt, Crip2, Csad, Csf1r, Ctsa, Ctsc, Ctse, Ctss, Cxcl1, Cyb561, Cyp21a2-ps, Cyp27a1, Cyp2c38, Cyp2c67, Cyp2c68, Cyp3a13, Cyp7b1, Ddt, Dnai1, Ebp, Egr1, Lbp, Eif3j1,
Eif4ebp3, Enho, Etnppl, Fam25a, Fcna, Fga, Fgb, Fgg, Fgl1, Folr2, Foxa3, Foxq1, Gadd45g, Gapdhrt, Gbp6, Glb1, Gls2, Glul, Gm10243, Gm10709, Gm13841, Gm18360, Gm20708, GM20721, Gm29216,
Gm4956, Gm8210, Gpx1, Grn, Gstp1, Guca1a, Gulo, H2-D1, H2-K1, H2-Q5, Habp2, Hal, Hhex, Hip1r, Hmga1, Hp, Hpx, Hsd17b13, Hsd17b6, Hspb1, Ier2, Ifi27, Igfbp1, Igfbp2, Igfbp4,
Il6ra, Inhbc, Irf5, Itih3, Itih4, Junb, Kng1, Kyat1, Lcat, Lcn2, Ldha, Lgr5, Lhpp, Lrg1, Me3, Miga1, Mlh1, mt-Nd2, Mt1, Mug2, Mup-ps15, Mup10, Mup12, Mup14, Mup16,
Mup17, Mup5, Mup6, Mup7, Mup8, Mup9, Nab2, Nfia, Nnmt, Notum, Nr1i3, Nuggc, Oaf, Oat, Or5m9, Orm1, Orm2, Osgin1, Paqr7, Pck1, Pemt, Pglyrp2, Phlda1, Plxnb1, Rbp4,
Ppm1k, Prkcsh, Psmb8, Qsox1, Rdh9, Rnase2a, Rnase4, Zfp36, RP23-179K7.3, RP23-234F23.1, RP24-560O24.2, Rpl14, Rpl21, Rpl26, Rpl3, Rpl31-ps8, Rpl35a-ps2, Rpl35a-ps3, Rpl35a-ps4, Rpl35a-ps6, Rps2, Rps26, Rps27rt, Rps3a1, Rsph3b,
Saa1, Saa2, Saa3, Selenbp2, Serpina11, Serpina1a, Serpina1e, Serpina3k, Serpina3n, Serpinf2, Serping1, Slc1a2, Slc22a7, Slc25a22, Slc27a2, Slc38a3, Slc3a1, Slc41a2, Slc43a1, Slc7a2, Slc8b1, Snap47, Sord, Steap3, Tafa2,
Tap1, Tapbp, Tbc1d30, Tcf7l2, Tcp11l2, Tecr, Tedc2, Tent5c, Tff3, Tiam2, Tlcd2, Tmem150a, Tmem98, Tpm3-rs7, Trf, Trib1, Trim12a, Trim30d, Tspan33, Tspyl4, Vsig4, Vtn, Wfdc17, Wfdc21, Zap70
